Artesunate_NCI-H661
Homo sapiens, Harmonizome dataset Tahoe Therapeutics Tahoe 100M Perturbation Atlas

Artesunate perturbation in NCI-H661 cell line (Tahoe Therapeutics)

Set type: drug perturbation
Association: gene-drug perturbation associations by differential expression of gene following drug perturbation
Measurement: gene expression by RNA-seq

Increased expression (100):
COL5A2, LDHA, HSP90AB1, RPL3, HNRNPA1, APLP2, MYH9, COL11A1, TTC28, APP, HSPA9, SAMD4A, ZC3HAV1, PPP3CA, RIGI, ANKRD33B, SUPT5H, CSDE1, EEF2, KTN1, MCL1, EPHA3, FGF13, TRAPPC9, CKAP5,
UACA, BNIP3, RPS4X, THBS1, HECTD1, EGFR, SET, PCBP2, ZNF608, MAP4K4, OSBPL10, DOCK5, EEF1G, ISG15, COL3A1, ANKRD11, CPNE1, MED12L, CTPS1, HCN1, FLNA, CEP250, H1-0, MED13L, RPL18A,
NFKBIA, TPM3, SCAF11, FIP1L1, RBMS3, LNX1, SIPA1L1, ANKRD36, NSUN6, PPP1R15A, DDX17, NRDC, PLEC, RIMS2, HERC5, MARS1, PDGFC, GREB1L, AKAP13, SMC1A, ATG7, SLC2A13, CHD4, COL1A2, PTBP3,
CNTNAP1, PCM1, OASL, FOXP2, NBEA, DICER1, SRRM2, AARS1, TNFRSF10B, MEF2C, DNAJC5, SNX13, TTC17, EIF4H, PRPF8, SPTAN1, RBM5, GOLIM4, GIGYF2, SPTBN1, STK38L, SUPT16H, ITSN2, BAZ2A, AGL

Decreased expression (100):
VIM TMSB10 ROBO1 HSPA5 CDH10 BACH2 PHIP ERBB4 PTMA GAPDH PEG10 SLIT2 RPS16 SIPA1L3 RPS6 RPLP1 ACTG1 DST CADM2 GPC3 LRRC4C PGAP1 CTNNA3 PCDH9 MARCKS
BMPR2 PFN1 RASAL2 SNX6 ARL6IP1 NRG1 SEMA3A SLC5A3 TENM3 TUBA1B TUT4 ADGRL2 TSC22D2 DYRK1A SLC44A5 DLG1 TOX PARD3B ENAH ZFR MYO10 HDAC9 KMT2C ZNF292 MARCHF6
SYT1 IGF2BP3 TNRC6B NUCKS1 USP53 CHD1 SIK2 MKLN1 DNAJC1 RPL35A SRP54 RBM20 MEIS2 ARID2 TRIO MAP4 RPS8 CDK13 KMT2E ZFAND3 ADGRV1 TCF12 PPP1R12A CTNNA2 TRPS1
CXADR ANK2 WSB1 RHEB ASXL1 RAD51B SRPK2 ZCCHC7 HMGA2 HS3ST5 FAM171B PLPP1 NIPBL AGTPBP1 SBF2 HS6ST2 HYCC1 PRELID2 ZNF217 YWHAB HSPB1 ANKRD12 NCAM2 PABPC1 ATXN2
